# Ciclopirox_NCI-H1792

Organism: Homo sapiens
Source: Harmonizome dataset Tahoe Therapeutics Tahoe 100M Perturbation Atlas
Set type: drug perturbation
Association: gene-drug perturbation associations by differential expression of gene following drug perturbation
Measurement: gene expression by RNA-seq

Ciclopirox perturbation in NCI-H1792 cell line (Tahoe Therapeutics)

Increased expression (100):
GAPDH, MAP4K4, RAB27B, EDIL3, ZEB2, CD44, PITPNC1, TIMP1, ITGA2, SIK3, ITPR1, PTPN12, NRP1, MT2A, AKAP12, PCBP2, FTL, B2M, MCL1, GPAT3, GLCCI1, SMAD3, ARHGAP5, KTN1, HAS2,
HMGA1, NDRG1, HIF1A, NHS, MACF1, IFI44L, STK38L, RPS6KA3, PMEPA1, DAB2, ECE1, ANGPTL4, ITGAV, RAD51B, ANKRD28, VIM, NR3C1, ANTXR2, SERPINE1, TANC2, MAST4, TGM2, RAPGEF2, GPRC5A, MSN,
SPRED2, LRRFIP1, RASAL2, NPC1, ACTN4, SRRM2, FHL2, NTN4, NAP1L1, PRG2, PRSS23, PTBP3, VMP1, ADD3, S100A6, RPS12, ATP2B1, KMT2E, HEG1, SYNJ2, DPYSL3, PARP8, PDGFA, FNDC3B, MYC,
LAMC1, HNRNPA1, HS2ST1, NCOR2, WWTR1, CDCP1, MYH9, PABPC1, PELI1, MYADM, LRMDA, HMGA2, EZR, RNF144A, SPSB1, GFPT2, VEGFA, PPFIBP1, ELF2, ADM, HIPK2, DOCK5, PTK2, CTNNB1, JMJD1C

Decreased expression (100):
- CXCL8 (C-X-C motif chemokine ligand 8)
- HSPA5 (heat shock protein family A (Hsp70) member 5)
- HSP90B1 (heat shock protein 90 beta family member 1)
- PTGS2 (prostaglandin-endoperoxide synthase 2)
- NRG1 (neuregulin 1)
- CANX (calnexin)
- NAMPT (nicotinamide phosphoribosyltransferase)
- RAB1A (RAB1A, member RAS oncogene family)
- RBMS3 (RNA binding motif single stranded interacting protein 3)
- GOLGA4 (golgin A4)
- LOX (lysyl oxidase)
- SDK1 (sidekick cell adhesion molecule 1)
- P4HB (prolyl 4-hydroxylase subunit beta)
- LMAN1 (lectin, mannose binding 1)
- CDH13 (cadherin 13)
- STC1 (stanniocalcin 1)
- HDLBP (high density lipoprotein binding protein)
- SLC5A3 (solute carrier family 5 member 3)
- CSGALNACT1 (chondroitin sulfate N-acetylgalactosaminyltransferase 1)
- KDM3A (lysine demethylase 3A)
- RABGEF1 (RAB guanine nucleotide exchange factor 1)
- DLG1 (discs large MAGUK scaffold protein 1)
- PDIA3 (protein disulfide isomerase family A member 3)
- CACNA2D3 (calcium voltage-gated channel auxiliary subunit alpha2delta 3)
- TAS2R14 (taste 2 receptor member 14)
- ERO1A (endoplasmic reticulum oxidoreductase 1 alpha)
- USP34 (ubiquitin specific peptidase 34)
- IGFBP3 (insulin like growth factor binding protein 3)
- FAM20C (FAM20C golgi associated secretory pathway kinase)
- MTSS1 (MTSS I-BAR domain containing 1)
- GFPT1 (glutamine--fructose-6-phosphate transaminase 1)
- ATG7 (autophagy related 7)
- SCD (stearoyl-CoA desaturase)
- PDE4D (phosphodiesterase 4D)
- SEC31A (SEC31 homolog A, COPII component)
- NCOA7 (nuclear receptor coactivator 7)
- KDM2A (lysine demethylase 2A)
- CNOT2 (CCR4-NOT transcription complex subunit 2)
- AHNAK (AHNAK nucleoprotein)
- SUPT3H (SPT3 homolog, SAGA and STAGA complex component)
- HERC4 (HECT and RLD domain containing E3 ubiquitin protein ligase 4)
- FBN1 (fibrillin 1)
- TMEM263 (transmembrane protein 263)
- VRK2 (VRK serine/threonine kinase 2)
- DNER (delta/notch like EGF repeat containing)
- MON2 (MON2 regulator of endosome-to-Golgi trafficking)
- FRMD4A (FERM domain containing 4A)
- LIMCH1 (LIM and calponin homology domains 1)
- P4HA2 (prolyl 4-hydroxylase subunit alpha 2)
- PID1 (phosphotyrosine interaction domain containing 1)
- TFPI2 (tissue factor pathway inhibitor 2)
- TRIO (trio Rho guanine nucleotide exchange factor)
- DENND4A (DENN domain containing 4A)
- RBM39 (RNA binding motif protein 39)
- FTH1 (ferritin heavy chain 1)
- TMSB10 (thymosin beta 10)
- CYP1B1 (cytochrome P450 family 1 subfamily B member 1)
- HM13 (histocompatibility minor 13)
- INSIG1 (insulin induced gene 1)
- PTGIS (prostaglandin I2 synthase)
- ALDH1A3 (aldehyde dehydrogenase 1 family member A3)
- ANKRD17 (ankyrin repeat domain 17)
- IGF1R (insulin like growth factor 1 receptor)
- MEF2A (myocyte enhancer factor 2A)
- AGAP1 (ArfGAP with GTPase domain, ankyrin repeat and PH domain 1)
- MKLN1 (muskelin 1)
- WDR45B (WD repeat domain 45B)
- ZMYND8 (zinc finger MYND-type containing 8)
- COL12A1 (collagen type XII alpha 1 chain)
- CEMIP (cell migration inducing hyaluronidase 1)
- IER3 (immediate early response 3)
- GBE1 (1,4-alpha-glucan branching enzyme 1)
- USP15 (ubiquitin specific peptidase 15)
- ERRFI1 (ERBB receptor feedback inhibitor 1)
- FBXL13 (F-box and leucine rich repeat protein 13)
- DENND1A (DENN domain containing 1A)
- LRRC49 (leucine rich repeat containing 49)
- THBS1 (thrombospondin 1)
- TRPC4AP (transient receptor potential cation channel subfamily C member 4 associated protein)
- PPFIA1 (PPFI scaffold protein A1)
- CP (ceruloplasmin)
- APBB2 (amyloid beta precursor protein binding family B member 2)
- BCAT1 (branched chain amino acid transaminase 1)
- HSP90AB1 (heat shock protein 90 alpha family class B member 1)
- MBD5 (methyl-CpG binding domain protein 5)
- SEC24D (SEC24 homolog D, COPII component)
- FANK1 (fibronectin type III and ankyrin repeat domains 1)
- FDPS (farnesyl diphosphate synthase)
- BZW1 (basic leucine zipper and W2 domains 1)
- CDK14 (cyclin dependent kinase 14)
- PDIA6 (protein disulfide isomerase family A member 6)
- NUMB (NUMB endocytic adaptor protein)
- AP3B1 (adaptor related protein complex 3 subunit beta 1)
- AAK1 (AP2 associated kinase 1)
- SNX14 (sorting nexin 14)
- REL (REL proto-oncogene, NF-kB subunit)
- NAV3 (neuron navigator 3)
- P4HA1 (prolyl 4-hydroxylase subunit alpha 1)
- OSMR (oncostatin M receptor)
- CXCL5 (C-X-C motif chemokine ligand 5)
